# CPC009 MCF7 6H-BRD-K37150847-10.0

Organism: Homo sapiens
Source: Enrichr library LINCS L1000 Chem Pert
Set type: genes differentially expressed after treatment with a drug or compound
Resource: https://clue.io/

Up-regulated or higher (55):
- ABI2 (abl interactor 2)
- ACSL5 (acyl-CoA synthetase long chain family member 5)
- ADM (adrenomedullin)
- AK2 (adenylate kinase 2)
- AKR1C1 (aldo-keto reductase family 1 member C1)
- ANAPC5 (anaphase promoting complex subunit 5)
- ARTN (artemin)
- ATRX (ATRX chromatin remodeler)
- AURKA (aurora kinase A)
- BCL6 (BCL6 transcription repressor)
- BICD2 (BICD cargo adaptor 2)
- BMAL1 (basic helix-loop-helix ARNT like 1)
- CACYBP (calcyclin binding protein)
- CAD (carbamoyl-phosphate synthetase 2, aspartate transcarbamylase, and dihydroorotase)
- CCDC30 (coiled-coil domain containing 30)
- CDH17 (cadherin 17)
- CDK6 (cyclin dependent kinase 6)
- DLGAP1 (DLG associated protein 1)
- EPS15 (epidermal growth factor receptor pathway substrate 15)
- EPS8 (EGFR pathway substrate 8, signaling adaptor)
- FZD1 (frizzled class receptor 1)
- G6PC2 (glucose-6-phosphatase catalytic subunit 2)
- GADD45B (growth arrest and DNA damage inducible beta)
- GATD3 (glutamine amidotransferase class 1 domain containing 3)
- GNG5 (G protein subunit gamma 5)
- GUF1 (GTP binding elongation factor GUF1)
- HDGFL3 (HDGF like 3)
- HNF4A (hepatocyte nuclear factor 4 alpha)
- IGF2R (insulin like growth factor 2 receptor)
- IGFALS (insulin like growth factor binding protein acid labile subunit)
- ITFG2 (integrin alpha FG-GAP repeat containing 2)
- JAG1 (jagged canonical Notch ligand 1)
- KAZALD1 (Kazal type serine peptidase inhibitor domain 1)
- KAZN (kazrin, periplakin interacting protein)
- KDM4C (lysine demethylase 4C)
- KRT31 (keratin 31)
- KRT5 (keratin 5)
- LMAN1 (lectin, mannose binding 1)
- MDN1 (midasin AAA ATPase 1)
- MECP2 (methyl-CpG binding protein 2)
- MTERF3 (mitochondrial transcription termination factor 3)
- MTMR7 (myotubularin related protein 7)
- NAV2 (neuron navigator 2)
- NOC2L (NOC2 like nucleolar associated transcriptional repressor)
- NR0B1 (nuclear receptor subfamily 0 group B member 1)
- NR2F6 (nuclear receptor subfamily 2 group F member 6)
- NTRK2 (neurotrophic receptor tyrosine kinase 2)
- NUDT7 (nudix hydrolase 7)
- PNLIPRP2 (pancreatic lipase related protein 2 (gene/pseudogene))
- RACK1 (receptor for activated C kinase 1)
- RFX1 (regulatory factor X1)
- RPAP1 (RNA polymerase II associated protein 1)
- TEFM (transcription elongation factor, mitochondrial)
- UTP25 (UTP25 small subunit processome component)
- YRDC (yrdC N6-threonylcarbamoyltransferase domain containing)

Down-regulated or lower (29):
- KIF14 (kinesin family member 14)
- LRP10 (LDL receptor related protein 10)
- GPD2 (glycerol-3-phosphate dehydrogenase 2)
- AKR1A1 (aldo-keto reductase family 1 member A1)
- WSB1 (WD repeat and SOCS box containing 1)
- ATXN7L1 (ataxin 7 like 1)
- CEP76 (centrosomal protein 76)
- AOX1 (aldehyde oxidase 1)
- CHST3 (carbohydrate sulfotransferase 3)
- CSNK2A1 (casein kinase 2 alpha 1)
- PPP2R5D (protein phosphatase 2 regulatory subunit B'delta)
- BLMH (bleomycin hydrolase)
- ARHGEF2 (Rho/Rac guanine nucleotide exchange factor 2)
- RB1 (RB transcriptional corepressor 1)
- IGF2BP2 (insulin like growth factor 2 mRNA binding protein 2)
- NUP93 (nucleoporin 93)
- ZSCAN2 (zinc finger and SCAN domain containing 2)
- DHTKD1 (dehydrogenase E1 and transketolase domain containing 1)
- KDM3A (lysine demethylase 3A)
- RNMT (RNA guanine-7 methyltransferase)
- ZWILCH (zwilch kinetochore protein)
- ABHD4 (abhydrolase domain containing 4, N-acyl phospholipase B)
- DNAI2 (dynein axonemal intermediate chain 2)
- DUSP26 (dual specificity phosphatase 26)
- BGN (biglycan)
- CCNB2 (cyclin B2)
- PNLIPRP2 (pancreatic lipase related protein 2 (gene/pseudogene))
- ADGRG3 (adhesion G protein-coupled receptor G3)
- TIMM9 (translocase of inner mitochondrial membrane 9)
